# ZNF609

Organism: Homo sapiens
Source: CM4AI KOLF21J CRISPRi Gene Perturbation Atlas, Harmonizome

Up-regulated genes (239):
AAAS, ABCC11, ABCC12, ABCG5, ADAM7, AGAP2, AKNAD1, ALOX5AP, ANKRD24, ANKRD33, ANKRD33B, APOL6, ASB9, ASIC3, AVP, AVPR1B, B4GALNT1, BANF2, BARX2, BATF, BAX, BEST3, BLM, BMP5, BOD1L2,
BSND, C11orf96, C16orf78, CA5A, CARD18, CCDC154, CCDC17, CCR6, CD27, CD300A, CDKN2B, CDX1, CEP120, CFAP47, CHAD, CHRD, CHRFAM7A, CHRNA10, CLCNKA, CLDN16, CLDN5, CLEC9A, CNR2, CPHXL, CRTAM,
CSTA, CT55, CTSE, CYP26B1, CYP2C18, DAZL, DBH, DIRAS2, DLL1, DLX3, DOCK1, DUOXA1, EBI3, EID2B, EIF2AK2, EPS8L1, ERBB2, ESF1, FAM184B, FAM240C, FFAR2, FOLR1, FOSB, FOXR1, FSCN1,
GADL1, GALNT5, GALR2, GALR3, GARIN6, GAS2L2, GBP2, GDF10, GH1, GOLGA8K, GPR150, GPR85, GRAMD1C, GYPB, HES3, HGSNAT, HHLA1, HOXB3, IDO2, IFNL3, IL10RA, IL22RA2, IL5RA, INTS8, IQCJ,
IRF5, IRX1, ISL2, ITK, ITPA, JAML, JSRP1, KCNN4, KCNS1, KIF7, KITLG, KLHL41, KLK2, KMO, KRT12, LAX1, LEF1, LGALS2, LHX5, LRG1, LRRC71, LRRC73, LRRN4, LY6K, LY6L,
MAB21L3, MAG, MAGEB2, MAP3K6, MAP6D1, MBOAT7, MEOX1, MESP1, MKRN3, MS4A4E, MS4A5, MSANTD1, MYBPC3, MYCT1, MYOZ2, NANOS2, NANOS3, NCF4, NELL1, NEURL3, NGFR, NLRP5, NMUR1, NPAP1, NPIPA9,
OR14A2, OR1L6, OR2A42, OR52L1, OR5V1, P2RX2, PALS2, PAX7, PCDH17, PCDHGA3, PCDHGC3, PERM1, PF4V1, PFN4, PGA3, PITRM1, PKD2L1, PLET1, PNLIPRP3, PNMA6F, POT1, PRB1, PROS1, PROSER3, PRR4,
PRSS41, PRTN3, PSME3IP1, PTGIR, PTPN9, RASL10A, RGPD4, RHBDD3, RIIAD1, RIMBP2, RNASE6, RUFY2, RXFP3, S100A1, SAXO3, SBSN, SCGB1A1, SEMA4B, SERPINB11, SH2D1B, SLC16A6, SLC22A14, SLC25A34, SLC30A2, SLC30A4,
SLC32A1, SLC35G5, SLC44A4, SMAD7, SMIM22, SMYD1, SPACA9, SPATA31G1, SPDYC, SPMIP7, SRMS, STAC3, STC2, SYNGR4, TARM1, TAS2R9, TBC1D3, TBX21, THSD1, TMC3, TMEM235, TMEM265, TMOD4, TMPRSS4, TMPRSS5,
TRMT1L, TWIST1, ULBP1, UPP1, VWF, WIPF3, WNT9B, ZAR1, ZFPL1, ZIM2, ZMYND10, ZNF441, ZNF467, ZSCAN18
